Organism: Mus musculus
Source: Enrichr library Gene Perturbations from GEO
Set type: genes differentially expressed after knockdown, knockout, mutation or overexpression of the named gene
Resource: http://www.ncbi.nlm.nih.gov/geo/

Up-regulated or higher (419):
H3f3b, Peg3, Dhrs11, Uprt, Irf1, Bmerb1, Nrk, Gpx3, Gca, Dll3, Sertad2, Crym, Anxa1, Actn2, Tmem97, Impact, Card10, Eif1ad6, Col5a1, Cdc50b, Pm20d2, AA408650, Rnd3, Zfp946, Ugt8a,
Vgll3, Parp12, Tmcc3, Pmp22, F3, Ifi35, Prickle1, Plekhg2, Tcf7l1, 9930031P18Rik, Gk5, Reep3, Stk26, Myl9, Cd276, Cbr3, Tax1bp3, Ltb, T, Cav1, Ier3, Parp14, Tnfrsf12a, Ccn1, Thbs3,
Ghr, Tacstd2, Atp10a, Bhlhe40, Rnf135, Nefl, Axl, Cited1, Tex19.1, Syt11, Pgap4, Magea9, Cdh2, Usp25, Bst2, Arl4c, Pls3, Podxl, Bpnt2, Ccno, P4ha2, Coch, Id2, Elovl4, Cthrc1,
Pgap1, Sp5, Mest, Fthl17-ps1, Wipf2, Lpar4, Isg15, Col1a1, Fgf5, Ninl, Efnb2, Crlf1, Tes, Nefm, Gbp2, Lmo4, AI661453, Skil, Adam19, Sema3c, Fkbp10, Pank3, Krt18, Stbd1, Cast,
Parp9, Slc66a1, 9130008F23Rik, Dsp, Gpx8, Lrrc45, Gm9564, Map2k4, Efemp1, Gbp3, Gsn, Slc27a2, LOC100504348, Lrp2, Vwa5a, Tmem123, A130064L14RIK, Sh3glb1, Shroom4, Bscl2, Slc39a8, Rab34, Rhox6, Krt7, Plscr3,
Dppa3, Fosl2, Irs1, Zfyve1, Stc2, 2900054C01Rik, Golph3, Slc16a6, Bnipl, Cald1, Ca4, Ybx2, Pitpna, Nt5c, Nrep, Shb, LOC102633824, Nlrp9b, Zp3, Firre, Wt1, Psme2, Tek, Clu, Mfap3l,
Pdpn, Sox11, Il33, Plekha2, Gbp2b, Fgfbp1, Jun, Zfp867, Wls, Trim12c, Lpar6, Rhox9, Tmem45a, Gadd45g, Gm16233, Sprr2a1, Tmem47, Glrx, C77648, Plin2, Bmal2, Map3k3, Rnf128, Aass, Aire,
LHFP, Snhg14, Sesn3, Serpine2, Dusp1, Frmd4b, Igfbp3, Irs2, Selenon, Pi4k2b, Phldb2, Sema3e, Sos2, Lpp, Setd7, Stx3, Pxdn, Amotl2, Igfbp4, Nnat, Kpna4, Cnn1, Calcoco2, Slc16a13, Shroom2,
Gm2897, C77673, Tgfb2, Colec12, Zic5, Dcxr, Calml4, Krt19, Acsl4, Morc4, B830008J18RIK, Lonrf1, Adgrl2, Pwwp3b, Myb, Tmem98, Zic2, Ca2, Diaph2, Sall2, Cd24a, Fst, Kctd12b, Ptpn9, Smtnl1,
Canx, Serinc5, Notch3, Cdhr1, Castor1, Magel2, Rab30, Anxa5, Cnn2, Cpeb4, Sprr2a2, Cds1, Ank, 2610528J11Rik, Hmgn3, Neurod1, Serpine1, Acyp2, Thbs1, Prtg, Emb, Perp, Alyreffm10, Cldn7, Sfrp2,
Tmem40, 8030447M02Rik, Trpv2, B830012L14Rik, Pdgfrl, Magohb, Fmr1nb, P3h4, Glod5, Aim2, Tapbp, Gm20274, Slc46a1, Dusp3, Ghdc, Mex3b, Galnt7, Klhl13, Mir22hg, Gm19544, Mep1b, Csrp1, Igtp, Mxra8, Kcnk1,
Ccn2, Unc45b, Pitx2, Cyb561d2, Nmi, Irak3, Tgtp1, Nap1l2, Acta1, Meg3, 2210409E12Rik, 4432414F05Rik, Klf6, Alox5ap, Duxbl1, 4930447C04Rik, Slc16a3, Esrp1, Serpinb9b, Otx2, C130015C19, Itm2a, Prag1, Kcnk6, Arhgef26,
Zmat5, Psors1c2, Plcxd1, Pdlim2, Pou3f1, H19, Tmem132a, Tmem54, Ddit4, Amotl1, Acsl5, Rhpn2, Prom1, Radil, Nudt11, Slfnlnc, Ly6a, Selenos, Mt4, Carhsp1, Dusp4, Irgm1, Nuak1, Fndc3c1, Trim41,
Peg10, Prss8, Tagln, Vrtn, Sub1, Smim3, Ankrd50, Rp2, Uty, Tspan7, LOC100505087, Tgfb1i1, Tead3, Psmb8, Cldn6, Pim2, Pkia, Marveld2, Lgals1, Fzd2, Ecscr, Sfi1, Dusp14, Lgalsl, Slc6a15,
Sertad4, Phlda1, Tpm1, Fam107b, Dpysl3, Qser1, Gbp7, Tspan2, Uba1y, Zrsr2-ps1, Parva, Slc5a4b, Timm8a2, Pkdcc, Slc25a24, Ddx3y, Krt8, Col2a1, Actc1, Fgf13, Erap1, Cxcl16, Selenop, Sh3bgrl, Cyb5d1,
Ccn4, H2-T22, Parp10, Dsc2, Helz, Zyx, Tgoln1, Dnmt3b, Phykpl, 9630010G10Rik, Cysltr1, Slc5a5, Unc5b, Prss23, Nxf3, Specc1, Fos, Col4a2, Cdkn1a, Crabp2, Rbm43, Dok2, Elovl1, Ceacam20, Jade3,
Slc40a1, Insm1, Usp26, Pcdh1, Smoc1, B2m, Rhbdf1, H4c3, Pnma5, Rian, Tec, Tgoln2, Reck, Ifitm3, Anxa3, Zscan4a, Lefty1, Lefty2, Septin4

Down-regulated or lower (181):
Fblim1, Exoc3l, Rasa3, Gli1, En2, Fam178b, Pros1, Trim63, Tgfbi, Mymx, Cubn, Prdm14, Triml1, 4930444M15Rik, Tfeb, Tcl1, Tcf15, Fgf18, Thy1, Tmem185b, Kdelr3, Mcf2l, Smim19, Vegfc, Kank4,
Bcl3, Septin1, GM10047, Rab23, 2810408I11Rik, Abcb6, Frmd4a, Cotl1, Ntn1, Trf, Sdr39u1, Piwil2, Hspb6, Zfp423, Skor1, Khdc3, Lamc1, Cnppd1, Etv4, Irf2bpl, Polr3gl, Rab29, Phf11d, Tbx3, Slc7a1,
Ssbp4, Fbxo2, Mir124a-1hg, Smarcd3, Pask, Gjb3, Sfrp1, Ntpcr, Xlr4c, Abtb3, Ppm1j, Hck, Traf3ip2, Def6, Hebp1, Inhbb, Sox21, Tcaim, AI835735, Nynrin, Pakap, Ephb3, Pkn1, Xlr5a, 4930422N03Rik,
Pierce2, Ampd3, Glul, Gsta3, Ice2, Tamalin, GM19558, Usp21, Zfp704, Srgn, Spry4, Clgn, Sh3bp1, Atg9a, Tgm1, E2f2, Bmp4, Gbx2, Ccnd2, Cisd3, Pla2g5, Pars2, Ctrl, Bdh2, Cnnm2,
Ly75, H60a, Kifc3, Sema4a, Tdrp, Myo1f, H1f0, Ildr1, Ppp1r15b, 2310030G06Rik, Calb2, Rarg, Sgms2, Itpka, Smc1b, Cobl, Stmn3, Tubgcp3, Pcolce, Cpt1a, Grb10, Phlda2, BC028528, Tenm4, Ooep,
M1ap, Serpinb6c, Atf5, Ift70b, Ggact, Pde9a, AI597479, Bahcc1, Arhgap9, Msc, Ndufb11b, Mras, Pgbd5, Gjb5, Hes1, Spire2, Parvb, Gli2, Klf15, Hibch, Manba, Nkx6-3, Map10, Stag3, Pou4f2,
Kif26a, Fhod3, Fzd5, As3mt, Aff1, Esrrb, Tle5, Stk31, Bivm, Tmem181b-ps, D1Pas1, Zmat4, Nek9, Grtp1, Igsf21, Dyrk3, Lcmt2, Nup42, Mlh3, Adgrd1, Ift140, Slc30a1, Tex11, Klf4, Mov10l1,
Tmem181c-ps, Slc47a1, Tmem14a, Celsr1, Sema5b, Gprc5b

Set: Htt Gain of function by knock in of htt cag repeat length-7/16 mouse GSE26001 sample 1625
Study: GSE26001
